Organism: Rattus norvegicus
Source: Enrichr library TG GATES 2020
Set type: genes differentially expressed in rat or human cells and tissues after a compound
Resource: https://toxico.nibiohn.go.jp/english/

Genes (79):
Acly, Adrb1, Ahctf1, Akr1c1, Akr7a3, Ammecr1l, Arpc4, Bhlhe40, Cd14, Cidea, Creg1, Cyfip2, Dusp6, Eif1a, Elovl6, Esrrg, Fabp2, Fdps, Fkbp5, Frzb, Gadd45b, Galnt4, Gas5, Gclm, Got1,
Gpam, Gpm6a, Gtpbp4, Hip1, Hmgcr, Htatip2, Id2, Igfbp1, Inhba, Lysmd2, Marveld1, Mest, Mid1ip1, Mme, Myc, Nceh1, Nek1, Nfe2l2, Nr1i3, Parp16, Pcsk9, Pla2g12a, Plcxd2, Pnpla3, Ppat,
Ppcs, Prkag2, Pxmp4, Qsox1, Rad17, Rbpj, Retreg1, RGD1559600, Rgs16, Rtp3, Sds, Sesn2, Slc1a4, Slc34a2, Smad7, Srxn1, Stambpl1, Tgfa, Timm8a1, Tmcc1, Tmem164, Tnrc6a, Tom1l2, Trib1, Trim24,
Tsku, Txnrd1, Wdr3, Zfp354a

Set: 3hr propylthiouracil
